Organism: Homo sapiens
Source: Enrichr library LINCS L1000 Chem Pert
Set type: genes differentially expressed after treatment with a drug or compound
Resource: https://clue.io/

Up-regulated or higher (17):
AURKA, BRD3OS, C11orf71, CCDC59, CCL25, CDH3, DNMT1, FOXC2, HNF4G, JPT2, LAP3, NPTN, NR0B2, PRCP, SFRP1, SMNDC1, ZNF148

Down-regulated or lower (3):
- APPBP2 (amyloid beta precursor protein binding protein 2)
- H2BC8 (H2B clustered histone 8)
- ZNF821 (zinc finger protein 821)

Set: CPC006 A375 6H-akt inhibitor iv-10.0
